Organism: Homo sapiens
Source: Harmonizome dataset CMAP Signatures of Differentially Expressed Genes for Small Molecules
Set type: small molecule perturbation
Association: gene-small molecule associations by differential expression of gene following small molecule perturbation
Measurement: gene expression by microarray

Increased expression (97):
ACAN, ACTL6A, ADCY7, ADGRL1, ADK, AHCTF1, ALAD, ALOX5AP, ANGPT1, ANXA2P3, APBB2, ARHGEF15, ATN1, ATP8B2, B3GNT3, BCLAF1, BMP2K, BTN1A1, CALB2, CD300A, CDC42EP1, CEP57, CSGALNACT2, CYSLTR2, CYTH4,
DLX2, DUSP10, EIF4E, EIF5B, FGFR1, FLJ42627, FOXC1, FZR1, GBX2, GINS4, GIT1, GNAO1, GNL1, H6PD, HIPK2, HLA-B, IGKV1D-13, IL2RG, IL9R, ITGA2B, KIF25, KLHL23, KRR1, LIN7C, MAPK7,
MC1R, MOCS2, MR1, MRC2, MUC5AC, MVP, NHLRC2, OR2S2, OSGIN2, PACC1, PAM, PCM1, PDCD4, PHLDB1, PIK3IP1, PLD1, PLLP, PLPP3, PNMT, POFUT2, PPARA, PPP1CB, PRKAR2A, PTGES, PTH1R,
RANBP3, RB1CC1, RNF39, RPL31, RWDD3, SLC5A2, SLC7A11, SPG21, SPN, SPTBN2, THBS3, TMCC1, TMEM94, TNFRSF8, TSHZ2, UBA3, UBQLN4, VPS13D, WDR62, WWP1, YWHAZ, ZKSCAN5

Decreased expression (100):
- PIK3C2B (phosphatidylinositol-4-phosphate 3-kinase catalytic subunit type 2 beta)
- ORC2 (origin recognition complex subunit 2)
- CDK8 (cyclin dependent kinase 8)
- ZNF562 (zinc finger protein 562)
- CYB561D2 (cytochrome b561 family member D2)
- H2BC4 (H2B clustered histone 4)
- ABLIM3 (actin binding LIM protein family member 3)
- SHLD2 (shieldin complex subunit 2)
- ACTR10 (actin related protein 10)
- CNIH1 (cornichon family member 1)
- TFB2M (transcription factor B2, mitochondrial)
- ZNF189 (zinc finger protein 189)
- PRPS2 (phosphoribosyl pyrophosphate synthetase 2)
- PLS1 (plastin 1)
- TBPL1 (TATA-box binding protein like 1)
- EHD4 (EH domain containing 4)
- UTP11 (UTP11 small subunit processome component)
- SALL2 (spalt like transcription factor 2)
- FAR2 (fatty acyl-CoA reductase 2)
- TSEN2 (tRNA splicing endonuclease subunit 2)
- NAA50 (N-alpha-acetyltransferase 50, NatE catalytic subunit)
- SRP54 (signal recognition particle 54)
- TMEM147 (transmembrane protein 147)
- GHR (growth hormone receptor)
- ALG6 (ALG6 alpha-1,3-glucosyltransferase)
- MPDU1 (mannose-P-dolichol utilization defect 1)
- CTR9 (CTR9 component of Paf1/RNA polymerase II complex)
- MTARC1 (mitochondrial amidoxime reducing component 1)
- ZNF250 (zinc finger protein 250)
- RAB5B (RAB5B, member RAS oncogene family)
- SLC35E3 (solute carrier family 35 member E3)
- LZTS3 (leucine zipper tumor suppressor family member 3)
- RANBP6 (RAN binding protein 6)
- MFF (mitochondrial fission factor)
- TM9SF2 (transmembrane 9 superfamily member 2)
- SRBD1 (S1 RNA binding domain 1)
- NRGN (neurogranin)
- FKBP14 (FKBP prolyl isomerase 14)
- MRFAP1L1 (Morf4 family associated protein 1 like 1)
- ZNF217 (zinc finger protein 217)
- H1-0 (H1.0 linker histone)
- GAB2 (GRB2 associated binding protein 2)
- NAE1 (NEDD8 activating enzyme E1 subunit 1)
- SLC38A6 (solute carrier family 38 member 6)
- CARMIL1 (capping protein regulator and myosin 1 linker 1)
- H1-10 (H1.10 linker histone)
- MRPL33 (mitochondrial ribosomal protein L33)
- VDAC2 (voltage dependent anion channel 2)
- NDC1 (NDC1 transmembrane nucleoporin)
- SHOC2 (SHOC2 leucine rich repeat scaffold protein)
- CDC23 (cell division cycle 23)
- GALNT7 (polypeptide N-acetylgalactosaminyltransferase 7)
- PUDP (pseudouridine 5'-phosphatase)
- BEX3 (brain expressed X-linked 3)
- NINJ1 (ninjurin 1)
- RPL39L (ribosomal protein L39 like)
- TENT5A (terminal nucleotidyltransferase 5A)
- COMMD8 (COMM domain containing 8)
- PARG (poly(ADP-ribose) glycohydrolase)
- IRF6 (interferon regulatory factor 6)
- GABARAP (GABA type A receptor-associated protein)
- KCTD5 (potassium channel tetramerization domain containing 5)
- AKTIP (AKT interacting protein)
- SARAF (store-operated calcium entry associated regulatory factor)
- ARL6IP1 (ARL6 interacting reticulophagy regulator 1)
- MRPS33 (mitochondrial ribosomal protein S33)
- PLEKHO2 (pleckstrin homology domain containing O2)
- EIF2AK3 (eukaryotic translation initiation factor 2 alpha kinase 3)
- MREG (melanoregulin)
- THAP12 (THAP domain containing 12)
- HMGB2 (high mobility group box 2)
- BRIX1 (biogenesis of ribosomes BRX1)
- BCL10 (BCL10 immune signaling adaptor)
- SKI (SKI proto-oncogene)
- APIP (APAF1 interacting protein)
- ZFC3H1 (zinc finger C3H1-type containing)
- REV3L (REV3 like, DNA directed polymerase zeta catalytic subunit)
- GRHL2 (grainyhead like transcription factor 2)
- ATP5ME (ATP synthase membrane subunit e)
- NUP58 (nucleoporin 58)
- KLHDC2 (kelch domain containing 2)
- TGFB1I1 (transforming growth factor beta 1 induced transcript 1)
- IRS1 (insulin receptor substrate 1)
- PTPN3 (protein tyrosine phosphatase non-receptor type 3)
- GPN3 (GPN-loop GTPase 3)
- POLR2G (RNA polymerase II subunit G)
- MICU2 (mitochondrial calcium uptake 2)
- GLTP (glycolipid transfer protein)
- LTN1 (listerin E3 ubiquitin protein ligase 1)
- C1D (C1D nuclear receptor corepressor)
- ARPC5 (actin related protein 2/3 complex subunit 5)
- NIPA2 (NIPA magnesium transporter 2)
- FXN (frataxin)
- NVL (nuclear VCP like)
- TMEM267 (transmembrane protein 267)
- ZBTB11 (zinc finger and BTB domain containing 11)
- CEP15 (centrosomal protein 15)
- CDC73 (cell division cycle 73)
- HS3ST3A1 (heparan sulfate-glucosamine 3-sulfotransferase 3A1)
- C1orf115 (chromosome 1 open reading frame 115)

Gene set: metronidazole-1921
